BRD-K74251295
Homo sapiens, Harmonizome dataset LINCS L1000 CMAP Chemical Perturbation Consensus Signatures

Set type: small molecule perturbation
Association: gene-small molecule associations by differential expression of gene following small molecule perturbation
Measurement: gene expression by L1000 assay

Increased expression (254):
TNFAIP1, FAM149B1, RPS23, RPL23A, GCFC2, CRTC1, FEZ2, RPS18, PLCB2, APOA4, SLC25A24, PCDHA5, NEMF, MDFIC, PACS2, DNAJC24, RPL7A, ABI2, ZSWIM1, ICAM3, UBL4A, PAFAH1B1, CLIC2, RPLP0, TAF6L,
PLXNA3, MTHFSD, ERAP1, YIF1B, PSMD7, KDELR3, SCARA3, LMO1, OR1G1, RPL41, FANCE, EMC6, PAPPA, CFH, ZIC1, RNF170, SLC10A3, RPL31, RPS15A, MBTPS1, ADCY3, SMAD6, RPL6, STAT6, IBA57,
PTPN2, POGLUT2, BACE2, TCEA2, MTR, FBN1, MSL3, RORC, RPL32, CHST3, TIA1, ACKR3, ABCA3, PMS1, UBE3B, PTPN21, TRMT13, ELK4, CRTAP, CTSC, ETV1, NOX5, RAB28, MELTF, SENP3,
NF1, SLC26A2, RWDD3, CSTF2T, SPAG16, PRKD3, FASTK, EXOC2, CCL13, DARS2, BATF, UTP25, SRR, CLPS, DOCK1, STX2, P2RX4, AGGF1, CHD9, BTN3A3, PRMT7, MPDZ, PCDHB13, PCDHB11, LIG3,
VPS72, RPLP1, DNASE1, LPAR2, DST, EXOG, KYAT1, GLYR1, BTN3A1, CD302, OSGEP, RPAP3, GDPD2, PHACTR2, RPS10, METTL13, LAMA3, C1GALT1C1, AMH, TDP1, PRPS1, NEUROD1, LRCH3, RAD51D, BDH2,
RAB35, PIP4K2B, IGF2BP3, INVS, CTBP1, ADAM12, FAM3A, TRAF5, GABRR2, NHLRC2, FADD, ACTR1B, FLVCR2, ALDH6A1, MRTFB, PRKAG1, IL17RC, LIMA1, MYO7A, AVPR1A, TXNDC15, FPGS, KRTAP5-9, SEPTIN8, RORB,
STX6, TBKBP1, EXTL2, SEM1, IGFBP4, HADHA, SIK2, MAP6D1, WDR3, REV1, BATF3, TTC23, LYRM9, GLI2, GPR173, ZEB1, SPTBN4, SOCS1, CCKAR, IRAK4, BTNL3, CALML3, PMCH, ATAD2B, APPBP2,
ABCA6, WDR7, MAP2K6, R3HDM2, PDS5A, CLCC1, MLYCD, BTN2A1, POGK, OLFML3, MCPH1, MAPK8IP3, GALT, LIPE, MTMR2, NHERF2, NOS2, DHODH, FPGT, ANKRD40, CEP63, STRA6, NAT2, VAMP4, DDAH2,
SPAG7, B4GAT1, ICOSLG, USE1, DNAJC17, ERC1, NAGLU, MBIP, ELAC2, DMBT1, SLIT2, GPD1, MCCC1, WDR59, NR2F6, CHPF2, ARMCX3, GOSR1, BCKDHA, TM4SF20, TAC3, TMC6, NCBP3, TMEM156, ITSN1,
HSD17B8, CPS1, ZNF576, WWC3, SFTPA2, PCDHA9, NEK7, NMRK1, PLA2G2E, ARID4B, KCTD12, IFT38, ATRAID, VSX1, C17orf75, ACSF2, ICAM1, TRPC4AP, UPK1B, NCALD, GLMN, STAT5B, DDX23, TBC1D19, CD248,
SLC6A7, CDK3, SEH1L, CFAP74

Decreased expression (229):
GDF15, KCNE4, TKTL1, EIF4A3, NME1, HMGB1, RUNDC3B, PACC1, ACSL6, MDH2, CDKN1A, HRK, RORA, ALPG, MYH15, IFNA14, KLHL21, SIRT7, SYBU, REEP2, P4HB, TCP10L, GNAS, GSPT1, AP3B2,
MAGEB2, PPP1R3C, IFNA10, SDCBP, S100A14, FAU, MICA, SLC7A1, TOP1, SLITRK2, PYCR1, TMEM50A, ASMTL, MACROH2A1, MAP2K3, RBMXL2, SPTBN5, GPR75, SLC45A2, HBS1L, IKZF3, RAPGEF4, GRM5, PATJ, GCLC,
IFNB1, BZW2, DDOST, ATP1B3, EIF3H, TESMIN, FARP1, GRM7, SNRPF, TSGA10, ZNF34, ADIPOR1, GPR4, HMOX1, S100A10, LINC00588, SLC47A1, FAM76A, GAN, CD37, YBX1, KCNB1, TARS1, PROSER1, MLANA,
MCM3, RSAD2, RBM38, SAP18, POLR1D, ACSBG1, TRPC6, ATP6V1C1, ESD, HLA-A, GLA, TSPO2, PABPC3, CCNA1, ST3GAL6, CDK5R2, ZNF257, SLC22A11, RASGRP3, GM2A, INCENP, ST8SIA3, IFNA21, POLR2J, SLC7A5,
DDI2, PRDX1, HTR2C, SCGB1D1, CTAGE11P, AMELX, RNF6, RNF10, POLR2L, JHY, NEU1, GARS1, NEB, ELF1, S100A11, SERPINA3, AP2S1, FOXO3, C5AR1, TAS2R13, CSF3R, CORIN, RPUSD2, GATA2, ATP6V1F,
EGOT, VDAC2, MMP27, RPS28, NT5C3A, LRRC59, ANXA2, MYB, PKD1P1, ZNF408, AEN, MOSPD1, ENO1, CNKSR2, NCOA4, CNGB3, CD8A, ULBP1, CNPPD1, CTNNBL1, EPB42, BTBD18, UBAP2, SLC6A8, C2CD2,
ARL8B, CCDC30, SLC3A2, SIAH2, GPR17, PARD3, NPPA, DPYSL4, PCYT2, IFIT2, EFHC2, RPGR, SPIB, SYN3, LONRF3, TUBB6, HK1, BCL11A, CCDC198, COL8A2, BTC, GPR18, ANGPTL4, CDC34, SLC9A1,
FCER1G, KCNAB2, SORBS1, PSMC1, KANK1, AEBP1, ALDOA, C3orf52, CRCP, RERGL, DCAF4, MNDA, PPP1R2C, PLAAT2, CYSLTR2, GP6, HSD17B12, SCN1A, GPR6, ANKRD10, ZNF280B, MACO1, LAMP5, PLEKHM1, SBNO1,
TMCC2, SLC22A2, FAM117A, KNL1, CADM4, MARS1, TUFT1, STX3, EIF5A2, RBBP5, ARPC2, RNF115, ZNF385D, JAK1, TNRC6B, ARG2, ARL6IP1, KBTBD11, VPS11, ZNF165, CHMP4A, SP4, RGSL1, ADNP2, NUP58,
RAB30, ELOA2, SDC1, ALKBH1
